Organism: Homo sapiens
Source: Harmonizome dataset LINCS L1000 CMAP CRISPR Knockout Consensus Signatures
Set type: gene perturbation
Association: gene-gene associations by differential expression of gene A following perturbation of gene B
Measurement: gene expression by L1000 assay

Increased expression (249):
ABHD4 MAGEA3 DNAJA3 PDGFC BTG3 CXCL1 MIR22HG IRS2 NIBAN1 ANXA3 LOXL2 PCNA NELL2 ACKR3 CD55 QKI WT1 ADM S100A12 PDZD2 CSF2RB BASP1 TLR4 COL11A1 EGR1
S100P FABP4 RELB PDE4D MAF CSRP3 CXCL8 HBEGF ITK CXCL10 ADRB2 CLC IL33R TENT5A FYB1 IARS2 FCGR3B ASNS FRY DST SLC39A14 ODC1 DYNLL1 SIK1 ABCA1
ROBO1 ENTPD1 VWF TASOR2 SLC24A3 PHACTR2 FOSL1 TMEM100 NFKBIE MNDA GADD45B UBR4 IL6 MBOAT7 KLRB1 CNTN1 IFI27 DOCK9 ZEB2 ABLIM1 MS4A3 CPA3 RIN2 KRT18 CXCL13
SERPINB2 NOTCH2NLA IL2RB FNDC3B PCDH17 ARHGEF40 ZNF804A SPOCK2 TRIB3 PLOD2 GBP1 GADD45A CXCL2 C5AR1 CHST2 FOSL2 IL32 SLC4A1 LYPD1 GUSBP3 MEIS1 TCN1 FOXO1 CD163 SAMSN1
RASSF2 ZNF281 MAPK6 DLG1 CLEC2B BIRC3 MMD MMP1 MFSD1 ARID5B TNS3 RC3H2 LPXN C1QB COL4A5 EPHA2 SMAD3 GRIA2 SLC7A1 PTGER4 PPFIA1 CITED2 TFRC GTF2H2B MICAL2
STAM HDGFL3 MPO PLIN2 ITGA3 RGS1 CD69 BCL3 TRAF3 SLC7A5 SLC3A2 CPE DENND2A PRNP OSBPL10 SNAPC1 STC2 TLK2 CAMSAP2 KDM5B ANKRD12 MARCHF3 PMAIP1 NEDD9 PHLDA1
FAM13B CXCL11 BACH1 CHN1 MX2 GZMA ABCG1 AIM2 PCK2 MYBL1 KLF9 CAV2 SPART MNAT1 DCHS1 FOXF1 RGCC THBD TOX HHEX ARHGEF12 TGFB2 EPB41L3 TNFRSF10B ZBTB1
NEAT1 TAL1 OLFML2A ADARB1 GARRE1 P2RY13 GJA1 GRK5 ARID4B CCNB1 CSF1 TNFSF4 DMXL2 ALOX5AP SH3BP4 ARPP19 HMOX1 GABARAPL1 DDIT3 APOBEC3A RRP15 CAV1 COL4A1 KAT6B MTARC2
MED1 CUX1 GNG11 SLC7A8 BMP2 AHSP CSAD SLCO4A1 NPC1 VEGFA STXBP6 RGS13 ERBIN RALBP1 KRT81 ITGAV INSL3 SLC31A2 SCARB2 TSPAN13 BID WWC3 MGAM TRIO PIK3CD
SLC7A11 ASAP2 IARS1 SNAI2 LXN NPL CREM CD44 CDK17 IGF2BP3 ADGRF5 CPD CLIC5 MAGEA12 CDK14 MAP3K7CL TPP1 ANXA1 GPR171 APOLD1 GBP2 PAWR BCL2A1 VNN2

Decreased expression (250):
MEF2C, DLK1, SCGB2A1, APOD, SERPINF1, DNTT, SCGB1D2, LTF, PDLIM3, PROM1, PDZK1, CLDN3, GRB14, PRR7, SYNE3, CPM, NPTX2, HLA-DQA1, GAL, LCN2, CASP10, MDK, SLC47A1, ASRGL1, MMP7,
SORBS2, CDH1, IFITM2, S100A7, GLB1L2, CXCL12, KRT15, AK1, CD52, BIN1, IRX5, SC5D, CYBA, DEPTOR, SPON1, IDH2, ADI1, CRYBG1, CD200, VAV3, THYN1, GREB1, RBM3, BSPRY, ADD3,
C3, AZGP1, TMSB15A, CRLF1, VTCN1, GUCY1A1, PLAAT4, SRPX, STEAP1, NPY, DES, FXYD2, ACTA1, SIRT3, CRYM, PDZRN3, MGP, POLR2D, CES1, ANXA4, TNNI2, KRT19, POLR2I, PIMREG, TUBA1A,
LGALS3BP, GAS2, CEBPA, PTN, VPREB1, SLPI, GABRP, DCXR, ELN, LGALS9, PTP4A3, LST1, IGFBP2, ELF3, RPS4Y1, RARRES1, PCP4, TSPYL5, CYB5A, PYCARD, CAPN3, ACAD8, A2M, RAB25, CTBP2,
DPYSL2, SELENOW, MAL, SLC67A1, PPP1CB, ARSL, ARPC1B, AGT, ST14, MB, PERP, OXA1L, PRSS8, PCCA, CHST15, ACOX2, BBOX1, TFPI2, MZB1, SH3TC1, FXYD1, SLC3A1, AFP, GCHFR, PRELP,
CP, IFITM3, MAP2K6, TRAPPC2L, FASN, TNNC2, MYB, LY6E, MYH11, PUF60, CD1E, OSR2, PENK, VWA1, BATF3, OGFOD3, CD9, RBM47, ARID4A, F12, KLHL41, TPPP3, FABP7, GPX4, SOX10,
NARF, HMGN3, RCAN2, SPA17, TTN, PTGIS, YBX3, MYL1, PCYOX1, CHI3L1, SLC34A2, KCNMB1, PPP1R3C, PSME1, ZFP36L2, WFDC2, TP53, SKP2, MAOB, ISYNA1, LSM2, RAB40B, CKM, CNN1, S100A8,
MGMT, COQ8A, CIAO3, RAG1, ALB, IL17RB, LAT2, SRC, DPP4, SCGB2A2, PTPN3, LOC283683, REEP1, CNP, RER1, AMH, PECR, DIPK1A, PSD3, TOR1A, APOA2, TTC39A, PRDX4, PLPP3, ALDH1A1,
PBX3, HSD11B1, BLNK, AKR1A1, FST, PKP3, RPA3, ICMT, HSPB7, RPS25, CDK9, THBS2, TNNI1, IGLL1, MYBPC1, EEF1D, APOC1, F3, CTNNB1, NDN, MYL2, OAZ1, NUSAP1, C4BPA, DIRAS3,
GBA3, CLDN4, PPP1R1A, LAD1, E2F2, MALL, CLIC1, PDCD4, SMCO4, PEG3, MPST, DMAC2L, QPRT, PRUNE2, BBLN, FMO2, SERPINA3, CHKB, FAM149A, SIGIRR, APRT, EPHX1, PRPF4, SERPINA5, MTERF3

Gene set: OSM
oncostatin M. Oncostatin M is a member of a cytokine family that includes leukemia-inhibitory factor, granulocyte colony-stimulating factor, and interleukin 6. This gene encodes a growth regulator which inhibits the proliferation of a number of tumor cell lines. It regulates cytokine production, including IL-6, G-CSF and GM-CSF from endothelial cells. [provided by RefSeq, Jul 2008] (NCBI Entrez Gene Database, 5008)
Link: https://ncbi.nlm.nih.gov/gene/5008
